Organism: Mus musculus (genes given as human orthologs)
Source: ChEA3 benchmark signatures
Content: genes that go up after a single transcription factor is knocked out, knocked down or overexpressed (GEO study)

Genes (323):
ABHD4 ACAA2 ACADVL ACOT1 ACTA2 ACTG1 ACTG2 ADGRE5 ADK AEBP1 AHSA1 AKR1A1 ALDOA ANGPTL4 ANP32B ANXA1 ANXA8 AP1S1 AP3B1 APOE ARL6IP5 ATP13A2 ATP5F1C ATP5F1E ATP5MC2
ATP6V1G1 BRI3 BST2 C3 CACYBP CALM2 CAPZB CARHSP1 CAVIN2 CCDC80 CCN2 CCNG2 CCT5 CD14 CD63 CD74 CDC37 CDC5L CFB CFH CHCHD2 CHMP4B CLCA3P CLDN5 CLTA
CNBP CNN1 COL1A2 COL6A1 COMT COX4I1 COX5B COX6A1 CPE CRIP1 CSRP1 CSRP2 CTNNB1 CTSD CTSS CTSZ CYB5A DAZAP2 DBP DDAH2 DDIT4 DDOST DES DNAJA1 DNAJB1
DNTTIP2 DPT DSTN DYNC1I2 DYNLL1 EEF1G EEF2 EFEMP1 EHMT2 EIF1 EIF2B2 EIF3C EIF3F EIF3G EIF3H EIF3L EIF3M EIF4A2 EIF4H ELOB EMC10 EMG1 EML2 ESD FXYD6
GABARAPL1 GAS1 GDI2 GNAI3 GNB2 GPX1 GSTM1 GSTM3 H2AC1 H2AZ1 H2AZ2 H3-3A H3C4 HEXIM1 HMGN1 HNRNPAB HNRNPM HSP90AA1 HSP90AB1 HSPA1A HSPA8 HSPB1 HSPD1 HSPH1 HTRA3
HYAL2 IDH3G IFITM1 IFITM3 IGFBP6 IK IRF2BPL JUND KCTD15 KLF10 KLF4 KLF6 KRT15 KRT19 KRT8 LAMP1 LAMTOR3 LAPTM4A LGALS1 LGALS3 LONP2 LSM3 LSM4 LSP1 LTBP4
LUM LZTS2 MAF1 MAGED2 MAP1LC3B MARCKS MAT2A MAX MEGF8 MFGE8 MGP MKNK2 MOXD1 MRFAP1 MTCH1 MYH11 MYL6 MYL9 MYLK NBL1 NDUFA13 NDUFB8 NEDD8 NENF NFKBIA
NPDC1 NPM1 NSFL1C NUCLEOLIN NUDC OAZ1 OGN P4HB PAIP2 PARK7 PBXIP1 PCNA PCNP PCOLCE PCP4 PGRMC1 PHC2 PIGQ PIGT PNKD PNRC1 POLR1C POSTN PPID PPP1CA
PPP1CC PRDX2 PRELP PRMT2 PSAP PSENEN PSMA7 PSMB6 PSME1 PTN PTTG1IP PURA RAB5C RABAC1 RAD21 RALY RARRES2 RCN3 RNASE4 RNH1 RNPEPL1 RP9 RPL10 RPL10A RPL13A
RPL15 RPL17 RPL18 RPL18A RPL19 RPL26 RPL28 RPL34 RPL35 RPL36 RPL4 RPL41 RPL5 RPL7 RPL7A RPL8 RPLP0 RPS10 RPS13 RPS14 RPS15 RPS15A RPS18 RPS19 RPS2
RPS23 RPS25 RPS26 RPS29 RPS5 RPS8 RPS9 RPSA RSPO1 RSRP1 S100A11 S100A6 SAP30L SARAF SART1 SCAP SDCBP SELENOF SELENOM SEM1 SEPTIN2 SERINC1 SERPINB11 SERPING1 SF3B2
SFR1 SGCE SLC25A4 SLC25A5 SMTN SNRPB SNRPG SNX1 SNX17 SNX5 SPARC SPARCL1 SPP1 SQSTM1 SUMO1 TAGLN TAGLN2 TCEAL6 TIMP2 TM4SF1 TMBIM6 TMED9 TMEM176B TMEM43 TMEM50A
TMSB4X TPM1 TPM2 TPM4 TSPAN4 TUBA1A TUBA1B TXNIP U2AF1 UBB UBC UBE2S UQCRC2 UQCRH USE1 VAPB VDAC1 VTI1B XPC YBX1 YWHAQ ZC3H11A ZYX

Experiment: ESR1 KO MOUSE GSE53812 CREEDSID GENE 2898 UP
